Gene set: BRD-K07697589
Species: Homo sapiens
Database: Harmonizome dataset LINCS L1000 CMAP Chemical Perturbation Consensus Signatures
Set type: small molecule perturbation
Association: gene-small molecule associations by differential expression of gene following small molecule perturbation
Measurement: gene expression by L1000 assay

Increased expression (188):
TBK1, MMUT, TXK, CTAGE1, DNAJC28, SV2C, CAMTA1, EEF1A1, PCTP, CPQ, IRF1, FBXO28, PTP4A2, NPVF, ARG2, PIK3C3, ASAP2, ATG101, PTGDR, OLFML1, MAP4K3, RABL3, ZFPM2, CDK19, TBC1D9,
RPS6KC1, PLCB4, RNF144A, YARS2, SMIM7, PPFIBP1, CALCOCO1, CCL20, RAB5B, TAS2R16, SACM1L, RRAGC, BTN1A1, CRNKL1, ENOX2, IGF2R, CYP7A1, VPS37C, EIF2AK3, BPGM, WDR45B, IL18RAP, ACADSB, KMT5B, PRUNE2,
ANAPC5, TFIP11, KCNS3, ZSCAN31, MFSD1, SLC61A1, TBC1D30, SELENBP1, VPS8, NHS, ZNF695, PDZRN4, OPA1, FOLH1B, RIC8B, YOD1, RRN3, ATG4A, XBP1, PPP1CC, IFNA5, TSBP1, TMEM144, ESR1, RNPS1,
TXLNA, LIN37, COL21A1, KLRK1, ACAD8, CYRIA, APPL1, RASSF9, KCTD3, SERPINB1, IQCH, ATP6V1B1, BTC, LAMP2, SMC5, MIA2, BRAP, TRIM24, ARMC8, MARK1, EPYC, DPM3, RP2, PRDM4, FAABTP,
BPHL, CCND1, GULP1, COBLL1, MAP4K5, HIVEP1, ZNF813, SNAP91, PCYT1B, P2RY13, RGN, KLHL20, GNAT3, CXCL13, ZNF345, RAI2, BSDC1, GZMK, FBXO34, DPYSL4, ABCB9, MAN2A2, MORC1, FAAH, RACGAP1,
BMP6, DIAPH3, SCN11A, PDE10A, GZMA, EHD3, NARS1, STX8, MCTP1, MICU1, RNF34, CUL2, IDO1, GPATCH2, MARCHF8, CLCN5, KNL1, ARHGAP6, CSF2RB, NAV3, TTC13, RERGL, WDR37, AGTPBP1, GALK2,
MMP9, EIF2B1, ZBTB3, IL7, PPIE, MCCC1, NMNAT2, ZEB2, SYT1, CPEB3, METTL22, HNRNPA1, SAP30L, EPB41L3, RPL37A, FECH, SAYSD1, RTN1, ALG6, MAGIX, SUOX, TRAF6, SAR1A, NMBR, USP3,
TFF3, DDAH1, COL14A1, TMEM97, ZFX, CDC23, FOXA1, EGFL6, ANGEL2, ZNF214, SUPT7L, CYP3A7, SIGLEC6

Decreased expression (447):
SLC5A5 OBSCN PFKFB4 PRR34 GFUS NCR2 PRDM12 ARHGEF38 ADPRH EDA2R HNF1B DENND6B FRMD1 S100A4 TOM1L2 POTEKP PDE6G TMEM143 FGF6 GJB4 SLC6A7 TAF1C CLDN17 ADAM11 DDX31
MYL9 TULP1 H2AC14 SLC22A14 GRIN1 CD1A PHKG1 ADCY2 KANSL3 ADAMTS13 TSPAN32 PRB1 WDR4 CLDN15 GRIA1 PYY2 CA7 MAP3K19 LHX3 CD1B DNAJA4 DIPK2B TPSD1 HOXB1 MYDGF
ADAM20 CPLANE2 RND2 IFNA17 ZNRF4 MKRN3 TPSG1 PROP1 ARTN SERHL2 INE1 GPR12 TRIM25 HDAC11 CEACAM4 PFKFB1 PLEC HRH2 GPR173 CCNP ODF1 PRRG3 SLC13A4 BARX2 BTNL8
SIT1 DLEC1 SLC5A2 KCNE2 CACNA1F PTGER1 ZNF219 ABCA4 PLCB2 CLCN2 SLC67A1-AS OR1F2P GJC2 ZNF816 CDA DLX6 RASL10A TRPC2 PCDHB3 MYCNOS B3GNT3 SAMD4B FUT7 DOC2B HR
ZBTB7B GRM2 CATSPERZ CD37 SNAI1 CASR CD5 TUB APBA1 TGIF2 GDPD2 HHLA1 AGPAT2 COQ4 FLVCR2 GBX1 RAB5IF SMARCA5 GIP TNS4 PYCR3 IL22RA1 VIPR2 POP1 TAPT1
ATP5PO NUP188 GUCA1B TEX13B CNN2 PDCD1 PSKH1 KDELR1 KCNS1 ID3 MAP3K10 N4BP3 BAK1 MRPL12 PRDM11 ASIC4 SEC14L2 DCHS2 PYY ALPP WWC1 GPR52 KLHL1 CCL22 RASGRF1
ZNF324B RORC ADRB3 MTHFR KRT83 NME1 NFIX MST1R FCER2 TUBA4B AAAS KHDRBS2 ASMTL-AS1 SLC66A1 PTCH2 TAFAZZIN RGS10 PAICS RUNX3 DNAAF11 GMIP EPHB6 TTPAL FANCC HLA-DOA
C6orf15 A4GNT TRIM14 OVOL1 OR2H1 PDE6H TCOF1 TGM5 EEF1D PAX7 LINC01260 VAPB GDF9 PPIL6 PCDHGA9 ADM2 TGFB1 GJA3 DUX4L8 SPMAP2 CYB5B FBXL6 MYO15B NTF3 GPR37L1
DDX51 PMS2P5 ZIM2 ACOT11 GUCA2A CAD B4GALNT1 SCNN1B TFF2 H2AC13 MSC ART1 FCAR EPCIP TRAM2 GTPBP3 C3orf36 KCNC1 PTPA PPP1R13L RIN3 EPHB1 ARHGEF15 LCT ATP8B2
COPZ2 B4GAT1 SEMA4G CAMK2A TRAF4 FBXO41 GNB3 SPAG8 WNT16 TAF6L WNT6 HAUS7 PDZK1 SMCP PPP5C FKBP5 GSK3A ARHGDIA ARR3 TRHR ABCD1 OR10C1 HTR1B HIVEP3 NFIC
SPPL2B NPY6RP CFAP70 SIRPA BLTP2 GFRA4 DNASE1L2 DHX58 TAGLN2 CRYBB2 TERT DRC4 HROB BTNL3 DNAH6 VGLL1 MELTF MALL CBX8 ZNF276 SLC6A13 OR1D2 TNFRSF4 BCAS4 OR5I1
LRRC41 SOSTDC1 FAM215A TPM2 WNT5B TBC1D22A TREML2 GPATCH4 PKD2L1 PCDHA3 POU2F2 JAK3 ATP12A CST8 RIPOR1 PUF60 CHPF2 PRAMEF12 MST1 HGH1 STK16 IFNB1 MC1R OTOF AP1B1
FRMD8 EPPK1 LUZP4 LGI2 ARHGEF16 SUMO3 IL1R2 DIO2 IL36A ATN1 CD40LG AVPR1B SLC25A22 REM1 EPHB4 CA6 CARD14 RAPGEF1 KCNQ3 RPS6KA4 OPRL1 IGFBP3 MLN WDR55 CRHR2
KCNJ9 SZRD1 PLPPR3 JMJD7 GPR75 PLEKHG6 DTX2 OMG DRD5 RAB3IL1 MRAS PCDHB1 POSTN PRB4 PSCA C11orf16 KLF15 GRIN2A EMX1 MAS1 MBD3 ADAMTSL4 SIRT6 IL12RB1 RFX2
CBX6 CDX1 VIPR1 MDFI CYBRD1 OSBP2 LRRC75B BMP10 PRMT5 GRIK5 KRT76 SGK2 NEUROG1 GLRA2 ATP5MC3 SSTR3 HS6ST1 CEND1 CIDEA TAF10 GPAA1 CAMKV BRME1 GAST ABCC3
ILK BOP1 FLNA TACR3 SLC28A1 RHOG ADIPOQ NSMF PRB3 PLCD1 CXCR1 ZKSCAN3 KMT2D RECQL5 GAS8-AS1 TFDP3 LRCH4 GJA8 COASY KRT85 CACNG5 CRYBG2 SLC22A8 VRTN UTY
LENEP GGTLC2 GABRR2 LPAR2 PDE6A NHLH1 VENTX AGPAT3 IGFBP4 LMO3 MADCAM1 EHMT1 SNCB SLC10A2 TP53 GRIK4 P2RX6 LMX1B IMPG2 GJB3 SIPA1L3 KCNIP2 CAPZB PCDHB13 DHRS9
CRTC1 SIGLEC5 EPS8L2 LOX ETHE1 ARMC7 DONSON PADI1 HEYL KIF25 CD80 CD99 PXMP4 EDAR BLMH PCDHB12 H1-3 TLK1 CHRM4 GGTLC1 KRTAP5-8 CACNB1
